diphemanil metilsulfate-4591
Homo sapiens, Harmonizome dataset CMAP Signatures of Differentially Expressed Genes for Small Molecules

Set type: small molecule perturbation
Association: gene-small molecule associations by differential expression of gene following small molecule perturbation
Measurement: gene expression by microarray

Increased expression (99):
- PLBD1 (phospholipase B domain containing 1)
- CRTC1 (CREB regulated transcription coactivator 1)
- DUSP8 (dual specificity phosphatase 8)
- AFAP1 (actin filament associated protein 1)
- GPATCH4 (G-patch domain containing 4 (gene/pseudogene))
- PDE5A (phosphodiesterase 5A)
- JAK2 (Janus kinase 2)
- CNGB3 (cyclic nucleotide gated channel subunit beta 3)
- GPATCH2L (G-patch domain containing 2 like)
- MYO9B (myosin IXB)
- TRD (T cell receptor delta locus)
- CHRNB1 (cholinergic receptor nicotinic beta 1 subunit)
- RGS10 (regulator of G protein signaling 10)
- GTPBP10 (GTP binding protein 10)
- GK (glycerol kinase)
- F2RL3 (F2R like thrombin or trypsin receptor 3)
- ZFP36L1 (ZFP36 like 1 zinc finger CCCH-type)
- KIR2DL5A (killer cell immunoglobulin like receptor, two Ig domains and long cytoplasmic tail 5A)
- DOCK6 (dedicator of cytokinesis 6)
- CPLANE1 (ciliogenesis and planar polarity effector complex subunit 1)
- ARNT (aryl hydrocarbon receptor nuclear translocator)
- FBXW7 (F-box and WD repeat domain containing 7)
- ZBTB20 (zinc finger and BTB domain containing 20)
- KRT31 (keratin 31)
- SPRR1A (small proline rich protein 1A)
- RPS2P45 (ribosomal protein S2 pseudogene 45)
- ACSM3 (acyl-CoA synthetase medium chain family member 3)
- TBC1D2B (TBC1 domain family member 2B)
- FEZ1 (fasciculation and elongation protein zeta 1)
- XDH (xanthine dehydrogenase)
- SAMD4A (sterile alpha motif domain containing 4A)
- PAK1 (p21 (RAC1) activated kinase 1)
- ESRRG (estrogen related receptor gamma)
- SPON1 (spondin 1)
- GGTLC1 (gamma-glutamyltransferase light chain 1)
- THBS1 (thrombospondin 1)
- WNK1 (WNK lysine deficient protein kinase 1)
- MDM2 (MDM2 proto-oncogene)
- NCR2 (natural cytotoxicity triggering receptor 2)
- LOC399491
- CLTB (clathrin light chain B)
- RPP25 (ribonuclease P/MRP subunit p25)
- HTR7 (5-hydroxytryptamine receptor 7)
- AHNAK (AHNAK nucleoprotein)
- IL1RAP (interleukin 1 receptor accessory protein)
- PGGHG (protein-glucosylgalactosylhydroxylysine glucosidase)
- GYPB (glycophorin B (MNS blood group))
- NCBP1 (nuclear cap binding protein subunit 1)
- MPZ (myelin protein zero)
- DEPP1 (DEPP autophagy regulator 1)
- AASS (aminoadipate-semialdehyde synthase)
- NOTCH3 (notch receptor 3)
- TASL (TLR adaptor interacting with endolysosomal SLC15A4)
- SLC5A2 (solute carrier family 5 member 2)
- MAPK10 (mitogen-activated protein kinase 10)
- SOCS6 (suppressor of cytokine signaling 6)
- ITGA7 (integrin subunit alpha 7)
- SYDE1 (synapse defective Rho GTPase activating protein 1)
- CHN2 (chimerin 2)
- SRC (SRC proto-oncogene, non-receptor tyrosine kinase)
- ETV1 (ETS variant transcription factor 1)
- PLCG1 (phospholipase C gamma 1)
- MAP2K7 (mitogen-activated protein kinase kinase 7)
- GADD45G (growth arrest and DNA damage inducible gamma)
- AKAP5 (A-kinase anchoring protein 5)
- RAPSN (receptor associated protein of the synapse)
- GRB7 (growth factor receptor bound protein 7)
- NEUROD1 (neuronal differentiation 1)
- SNX13 (sorting nexin 13)
- HHAT (hedgehog acyltransferase)
- CDKAL1 (CDKAL1 threonylcarbamoyladenosine tRNA methylthiotransferase)
- MTCL2 (microtubule crosslinking factor 2)
- ALDOB (aldolase, fructose-bisphosphate B)
- PACSIN3 (protein kinase C and casein kinase substrate in neurons 3)
- KIR2DL1 (killer cell immunoglobulin like receptor, two Ig domains and long cytoplasmic tail 1)
- CIZ1 (CDKN1A interacting zinc finger protein 1)
- CAMKMT (calmodulin-lysine N-methyltransferase)
- CDH1 (cadherin 1)
- ZNF268 (zinc finger protein 268)
- MTHFSD (methenyltetrahydrofolate synthetase domain containing)
- PCDHGA10 (protocadherin gamma subfamily A, 10)
- YTHDC2 (YTH N6-methyladenosine RNA binding protein C2)
- GAS7 (growth arrest specific 7)
- CCDC7 (coiled-coil domain containing 7)
- FLJ42627 (uncharacterized LOC645644)
- KRIT1 (KRIT1 ankyrin repeat containing)
- HNF1B (HNF1 homeobox B)
- SRSF1 (serine and arginine rich splicing factor 1)
- KYNU (kynureninase)
- NUP54 (nucleoporin 54)
- SLCO1B1 (solute carrier organic anion transporter family member 1B1)
- FRZB (frizzled related protein)
- OR12D2 (olfactory receptor family 12 subfamily D member 2)
- NFATC3 (nuclear factor of activated T cells 3)
- NEK9 (NIMA related kinase 9)
- ARHGAP28 (Rho GTPase activating protein 28)
- YY2 (YY2 transcription factor)
- LOC157562
- ZSCAN18 (zinc finger and SCAN domain containing 18)

Decreased expression (98):
ADGRB2, ALPK1, ARMCX2, ARSB, ASH1L, B3GNT3, BAHCC1, BNC1, C1QTNF1, C1R, C22orf46P, CASZ1, CATSPERZ, CCNT1, CGREF1, CLBA1, CLCA1, CNNM1, CPNE7, CPPED1, CPZ, CRYBA2, CXCL3, CYP2R1, DHDDS,
DNAJC28, ELAVL3, ERMAP, ERN2, FBXL2, FBXO31, FCGR2A, FKBP1B, FUT1, GIT1, GREB1L, H1-6, H2BC14, H3C3, H4C1, IL17RB, INCENP, KCNMB3, LMTK1, LOC100287590, LSM14B, LTB4R, LYPD3, LYRM9, LZTS3,
MMRN2, MUTYH, MYL5, MYLIP, NABP2, NDP, NOL6, NUP62CL, ODF2, PALMD, PKD1L1-AS1, PKMYT1, PPP5C, PRELID3A, PRICKLE3, PRSS53, PTGES2, RAB25, RAB36, RNF126P1, ROM1, SCUBE3, SH3TC1, SIRAL2, SLC22A4,
SLC25A10, SLC35C1, SLC4A3, SLC9A2, SYCP2, TANC2, TCTN1, TMEM132A, TMEM209, TNFSF12, TSPAN2, USP5, VGF, ZNF205, ZNF276, ZNF334, ZNF358, ZNF408, ZNF428, ZNF442, ZNF528, ZNF671, ZNF862
